Set: CRCGN016_MCF10A.WT.HP_24H:J04
Species: Homo sapiens
Database: Harmonizome dataset Carcinogenome Chemical Perturbation Carcinogenicity Signatures
Description: dioxane 102.99 um perturbation at 24 h in MCF10A.WT.HP (Carcinogenome)
Set type: small molecule perturbation
Association: gene-small molecule perturbation associations by differential expression of gene following small molecule perturbation
Measurement: gene expression by L1000 assay

Increased expression (3):
ZNF586, DDX5, TOR1AIP2

Decreased expression (10):
CDC20, HOXA5, CTNND1, MRPS2, TIMM9, BASP1, ELOVL1, SZT2, CCNB1, SLAMF1
